CPC001 HA1E 24H-nsc 693868-10.0
Homo sapiens, Enrichr library LINCS L1000 Chem Pert

Set type: genes differentially expressed after treatment with a drug or compound
Resource: https://clue.io/

Up-regulated or higher (63):
AASS, ABCA1, ABR, ACBD3, ALPG, AMPH, ANK1, APLNR, ATP6V0A1, BAIAP3, CAPZA2, CAST, CCDC30, CD320, CD40, CDH3, CHAC1, COPS8, CTNNAL1, CYP1A2, DEFB1, DENND3, EPHX2, ETF1, FNDC3B,
FSD1, HTR5A, IER3, IGHMBP2, IGKC, IL16, INO80B, IQCH, ITGB1BP1, ITPR1, KDM5B, MOG, MPP3, MSX1, MYCBP, NOX4, NPR1, NRG1, OSBPL7, P2RY13, PCBD1, PPIB, PPID, PRKCI, PSMD10,
PTMA, PTPN13, RBKS, SNX11, SPICE1, TAFAZZIN, TSKU, UBR7, ULK2, VAMP1, WASHC3, YME1L1, ZFAND5

Down-regulated or lower (43):
CLDN7 FAM149B1 GULP1 RGS5 FAM163A PLXNA1 B9D2 SLC22A1 CD69 ATP6V0D1 EIF2D PLXDC1 BCL10 SIKE1 SLC3A2 RAE1 RNASEH2A SLC38A6 COPZ2 RFC2 APRT SLC30A10 RALGDS E2F4 RPL18
BTC PRKCQ PLEKHJ1 BEX4 KXD1 ATXN7L1 NTRK2 HSBP1 UTP25 SLC35E2A SOX11 REX1BD SSTR3 PLXNB1 BCKDK DHRS2 GATA3 CCDC33
